BYL-719 GSE64033 mcf7:154
Homo sapiens, Enrichr library MCF7 Perturbations from GEO

Study: GSE64033
Set type: genes differentially expressed in MCF7 cells after a perturbation
Resource: http://www.ncbi.nlm.nih.gov/geo/

Up-regulated or higher (290):
ACKR3, ACTB, ACTG1, AHCY, AKR1C3, AKR7A2, AMY1C, ANXA2P2, ANXA5, ARID5B, ARL6IP1, ARPC3, ATP5F1A, ATP5F1E, ATP5F1EP2, ATP5PO, ATP6AP1, ATP6AP2, BAMBI, BMP7, BOD1, BTG1, C12orf57, C17orf58, CAB39,
CALCR, CALM3, CAMLG, CAPZA2, CCDC28A, CCDC6, CCNI, CD24, CDC37, CDH1, CDK19, CDK7, CDKN1B, CHST15, CHURC1, CIRBP, CITED2, CLCN7, CLDN3, CLNS1A, COMMD3, COX6A1, COX6B1, COX7C, COX8A,
CPNE3, CST3, CTDSP2, CTNNA1, CTSD, CYP1B1, DCAF12, DDIT4, DDT, DECR1, DEDD2, DKK1, EEF1D, EEF2, EIF1, EIF3F, EIF3I, EIF3L, EIF4A2, EIF4B, ELAPOR1, ELF1, ELP2, EPB41L4A-AS1, ETFA,
EVL, FAM120A, FASN, FBP1, FBXO33, FLJ43681, FLNB, FOS, FOXA1, FRAT2, FTL, GFRA1, GLG1, GNB1, GNS, GPER1, GPX4, H2AC19, H2AC20, H2AJ, H2BC21, H2BC5, H3P6, H4C14, H4C3,
HBP1, HDGF, HENMT1, HINT1, HMGB2, HNRNPA1P10, HSP90AA1, HSP90AB1, HSP90B1, HSPA9, HSPB1, ID3, IDH2, IER3, IFITM3, IMMT, IRF2BPL, IRS1, IST1, JUND, KANSL3, KBTBD2, KDELR1, KDELR2, KHDC4,
KIF20A, KLF9, KLHDC2, KLHDC3, KLHL24, LAIR1, LAPTM4B, LGALS1, LY6E, MARF1, MCEE, MED20, MGP, MKRN1, MT2A, MUC1, MXD4, MYB, MYH9, MYL6, MYLIP, MYOF, NDUFA1, NDUFA3, NDUFB11,
NDUFB3, NDUFS5, NMD3, NME4, NOA1, NOP53, NPC2, NPEPL1, NRIP1, NUCB1, NUCKS1, OGA, OSER1, PABPC1, PCBP2, PCED1B, PCLAF, PFDN5, PHPT1, PIK3IP1, PPM1D, PPP1R15A, PPP6C, PRDX6, PRPF3,
PSAP, PSME1, PTGER4, QARS, RAB5B, RACK1, RB1CC1, RBM14, RBM22, REEP5, RMI2, RNA18S5, RNF103, RPL11, RPL12, RPL13AP6, RPL15, RPL18, RPL19, RPL24, RPL27, RPL27A, RPL3, RPL35A, RPL36,
RPL4, RPL41, RPL5, RPL6, RPL7A, RPLP0, RPLP1, RPLP2, RPS10, RPS11, RPS13, RPS16, RPS18, RPS2, RPS21, RPS25, RPS3, RPS4X, RPS5, RPS8, RPS9, RPSA, RRM1, SARAF, SCARB2,
SEC61G, SEM1, SGSM2, SH3GLB2, SIN3A, SIX4, SLC25A39, SLC38A2, SLC39A6, SLC75A1, SMIM14, SNHG5, SNHG6, SNRPD2, SOCS2, SPCS1, SPOP, SPSB3, SQSTM1, SRP14, SRRM2, STC2, SUCLG2, SULF2, SUMF2,
SUN1, SUN2, SUPT16H, SYF2, TACSTD2, TALDO1, TAX1BP1, TFAP2C, TFF3, TKT, TLE1, TMBIM6, TMED2, TMEM258, TMEM267, TMEM59, TOB1, TOP2A, TP53INP1, TPT1, TRMT5, TST, TUBA1B, TUFT1, TXNIP,
UBB, UQCRBP1, UQCRH, VEZF1, WAC, WASL, WDR54, XBP1, YPEL3, YPEL5, YWHAZ, ZDHHC7, ZFAND5, ZMYND8, ZNF217

Down-regulated or lower (310):
AARS1 ADISSP ADRM1 AEN AIMP2 AK2 ANAPC13 AP2S1 APRT ARHGDIA ARPC5L ATG101 ATIC ATP5F1B ATP5PB ATP6V0E1 AURKAIP1 B4GALT5 BEX3 BOP1 BRIX1 BRMS1 BUD31 C11ORF48 C1QBP
CALM2 CARHSP1 CCND1 CCND3 CCT2 CD2BP2 CD81 CDC20 CDC26 CDK2AP1 CDR2L CENPB CENPN CHCHD2 CHLSN CKS2 CLIC1 CLIC3 CMC2 COX5A COX6C CRLS1 CRSP8P CXXC5 DAD1
DARS1 DCTPP1 DDX5 DEXI DHRS7 DIMT1 DKC1 DNAJA1 DNAJA3 DNAJC9 DNLZ DPM1 DUSP23 DYNLL1 DYNLT1 EBNA1BP2 EBP ECHS1 EDF1 EEF1A1 EEF1A2 EIF3G EIF3M EIF4A1 EIF4A3
EIF4E2 ELOC EMC6 ENO1 ERH EXOSC3 FADD FAM241B FAM50A FARSB FAU FDFT1 FEN1 FKBP4 FN3KRP GALK1 GARS1 GINS2 GLA GLTP GORASP2 GTF2E2 GTPBP4 HDDC2 HES4
HES6 HIGD1A HMGCS1 HMGN1 HNRNPAB HNRNPD HSPA1A IDI1 IMP3 IMP4 IRAK1 ISG15 ISOC2 JTB KPNA2 KRT10 KRT19 KRT8 KRT80 KRTCAP2 LAMTOR1 LASP1 LDHA LDLR LMNA
LRRC74BNL LSM1 LTV1 LYAR MAIP1 MANF MAP6D1 MAT2A MCM6 MDH1 MDH2 MORF4L2 MRGBP MRPL14 MRPL17 MRPL3 MRPL36 MRPL41 MRPS17 MRPS23 MRPS26 MSH6 MSRB1 MTCH1 MYL12A
MYL12B NAA10 NDUFA8 NDUFB2 NDUFB9 NDUFS8 NHERF1 NHP2 NIP7 NME1-NME2 NMRAL1 NOL11 NOL7 NOP16 NOP56 NR2C2AP NSDHL NUDC NUP37 NUP62 NXT1 OAZ1 ORC6 PA2G4 PAFAH1B3
PAQR4 PARK7 PBDC1 PDCD5 PDCD6 PDCD7 PDXK PFN1 PGRMC1 PHF23 PHF5A PNP POGK POLE3 POLE4 POLR2H POMP PPP1R14B PPP2CA PPRC1 PRDX1 PRDX5 PRELID1 PRICKLE4 PRMT6
PRXL2A PSMA4 PSMA5 PSMA6 PSMB10 PSMB6 PSMB7 PSMC2 PSMC5 PSMD6 PSMD8 PTCD1 PTPMT1 PTRH2 PUF60 RAB5IF RABEPK RAN RANBP1 RANGAP1 RHOC RN7SL1 RNASET2 RP9 RPF2
RPL10A RPL13AP3 RPL13AP5 RPL30 RPL31 RPL35 RPL36AL RPL7L1 RPP21 RPP40 RPS12 RPS14 RPS17 RPS20 RPS26P11 RPS27A RPS29 RPS3A RPS6 RRP15 RRP36 RRP7BP RSL1D1 RUSC1 S100A10
SAPCD2 SDF2L1 SDSL SEC61B SEPHS2 SET SF3B4 SKIC8 SLC25A5 SLC2A8 SLC52A2 SLC7A1 SNAR-A1 SNHG15 SNRPA1 SPATA2L SPOUT1 SQLE SRSF1 SRSF2 SRSF5 SRSF7 STIP1 STRA13 SUMO3
SURF6 TACO1 TBCA TFF1 TFRC THEM6 THOC7 TIMCC TIMM23 TMED9 TMEM205 TMSB10 TNFRSF12A TOMM40 TOMM5 TOMM6 TRIB3 TRPT1 TUBA1A TUBA1C TUBB4B TXNDC17 UBE2M UQCRFS1 UTP4
VAMP8 VDAC3 VGF YARS1 YWHAG YWHAH ZMYND19 ZNF511 ZNF593 ZNF674
